Organism: Homo sapiens
Source: Harmonizome dataset LINCS L1000 CMAP Chemical Perturbation Consensus Signatures
Set type: small molecule perturbation
Association: gene-small molecule associations by differential expression of gene following small molecule perturbation
Measurement: gene expression by L1000 assay

Increased expression (3):
SNAP25, BMP4, MAMLD1

Decreased expression (5):
- E2F2 (E2F transcription factor 2)
- STUB1 (STIP1 homology and U-box containing protein 1)
- SH2D3C (SH2 domain containing 3C)
- CALML4 (calmodulin like 4)
- RTEL1 (regulator of telomere elongation helicase 1)

Gene set: delapril
